# ARHGAP19

Organism: Homo sapiens
Source: CM4AI KOLF21J CRISPRi Gene Perturbation Atlas, Harmonizome

Up-regulated genes (281):
HEPACAM, OR51L1, CTSO, TSPOAP1, RASD1, CFAP97D1, TEDC2, DOK2, SGPL1, SLC16A4, STRIT1, NUDT7, GPR61, HCK, ALOX12B, STAP1, ALDH3A1, SAMD5, PRSS33, ANXA9, ABCG8, GPAT3, DDX25, RTP3, FLT3LG,
PLEKHH2, MFN2, WFDC8, ART1, GH2, CCDC154, TMEM225B, ELOA2, ITGB3, EFCAB9, ANKRD30A, CDCP2, SPATA22, ZNF579, IQCH, FAM240A, NOTUM, THEM6, CDHR4, MCRIP2, KCNJ15, IHO1, CORO6, CRYBA1, MRPL22,
LGR6, NXPE1, PCGF1, NDRG4, CCDC87, STMND1, TAMALIN, IRF8, SHB, CACNA1S, ACP7, NR4A2, MEIKIN, ENTPD1, SQOR, KCNV1, SMIM38, PCDHB8, TBATA, MYO16, RBM46, RASGRP3, RNF112, AMH, EXOC3L1,
DUSP13B, NPFF, DHODH, RTL5, REV3L, ERCC8, C15orf62, CD28, CYP2C18, ABCB11, VXN, LILRB3, LRRC63, GJD4, ETNPPL, ATOH8, PRH2, PKP1, ANO3, EBF4, SLC5A2, SEMA3C, C1QTNF9B, TMEM52B, WDR87,
AVP, RIN1, ALDH1A1, HMCN2, AIDA, RRBP1, CBX4, YY2, KLK7, KIF19, PCDHB6, BLNK, NAT16, ALDH1L2, ZFP92, JPH4, ITGA11, HSD17B4, UPK2, SACK1A, C19orf38, PARL, OTUD1, IL12A, CGB7,
HLA-C, SLIT2, LAMP3, CLEC4C, HGD, MYH6, SLC75A1, ZBTB1, KCNJ10, C12orf71, COL24A1, PLA2G2C, MEPE, ZFP3, CFLAR, CBFA2T3, KCNJ9, AADACL3, SCARF1, FCRLB, ECM2, DLK1, IFIT1B, QTGAL, ZPLD1,
SLC7A7, DRG1, CSAG3, C19orf67, HLX, ANO8, GJA5, CHRNA10, H3-7, HSPA12B, MAGED4, REN, PARP10, NAPSA, PARVB, WNT9B, PCDH20, VWC2L, PLAAT4, SLA2, RAPGEFL1, DOCK4, GPR142, SLC28A2, ADRA1D,
MFAP5, PLB1, ACER1, SGCA, BMX, GPR55, ALDH16A1, CTRC, NCCRP1, CCNT1, OGN, AOC3, KRT14, THSD8, FAM43B, PLXNC1, TNN, RDH16, TM4SF20, UHRF2, TPPP2, RGS21, CNR2, HHIPL2, ZBTB16,
SYCE3, MMP13, TIMELESS, PHYHIPL, GIPR, TVP23C, MMP3, CCDC69, NPPA, SYCP1, LRRN4, CACNA1I, SHLD3, ZCCHC8, GOLGA6B, ADAMTSL2, ZNF704, MEI4, PLVAP, ENTPD3, RPH3A, FAM216A, NEMP1, WFDC6, IFITM10,
CFAP52, PATL2, DDX27, PRND, TSPAN19, LRRTM3, MIER3, RAPSN, CXorf65, CFAP99, PLET1, ANXA13, PDE6C, PLA2G1B, AMER2, NCKIPSD, NKX3-1, CXCR2, KCNE1, ZNF831, BABAM2, RAD21L1, VAV3, TRNP1, SLC2A9,
DIO3, SLC26A9, UTS2B, ADAM11, CNGA4, TMEM86B, SNX21, TAS2R46, ZRANB3, RAB11FIP2, BGN, PSMA8, TUT7, OAS3, TMEM176B, MYOCOS, MYCL, FAM78A, CIST1, ART4, CD200R1, PNPLA1, ZAN, CLIP4, FDXACB1,
C20orf144, LGALS7B, PCDHGA12, ZNF609, IL4, FOXD1
